Organism: Homo sapiens
Source: Enrichr library LINCS L1000 Chem Pert
Set type: genes differentially expressed after treatment with a drug or compound
Resource: https://clue.io/

Up-regulated or higher (140):
- MAN2A1 (mannosidase alpha class 2A member 1)
- TPP1 (tripeptidyl peptidase 1)
- CTTN (cortactin)
- COL4A2 (collagen type IV alpha 2 chain)
- CEACAM6 (CEA cell adhesion molecule 6)
- HLA-G (major histocompatibility complex, class I, G)
- DAB2 (DAB adaptor protein 2)
- HBP1 (HMG-box transcription factor 1)
- CTSA (cathepsin A)
- SLC2A10 (solute carrier family 2 member 10)
- IFITM1 (interferon induced transmembrane protein 1)
- PLCB4 (phospholipase C beta 4)
- HLA-B (major histocompatibility complex, class I, B)
- DEPP1 (DEPP autophagy regulator 1)
- NET1 (neuroepithelial cell transforming 1)
- JMJD1C (jumonji domain containing 1C)
- LEPR (leptin receptor)
- LGALS3BP (galectin 3 binding protein)
- MAN1C1 (mannosidase alpha class 1C member 1)
- RETREG2 (reticulophagy regulator family member 2)
- XIST (X inactive specific transcript)
- KRT8 (keratin 8)
- OSBPL10 (oxysterol binding protein like 10)
- TXNIP (thioredoxin interacting protein)
- PNRC1 (proline rich nuclear receptor coactivator 1)
- RASA1 (RAS p21 protein activator 1)
- HLA-F (major histocompatibility complex, class I, F)
- CCN2 (cellular communication network factor 2)
- HDLBP (high density lipoprotein binding protein)
- CCPG1 (cell cycle progression 1)
- CEACAM5 (CEA cell adhesion molecule 5)
- LXN (latexin)
- PDGFD (platelet derived growth factor D)
- PDCD4 (programmed cell death 4)
- GABRP (gamma-aminobutyric acid type A receptor subunit pi)
- GOLGB1 (golgin B1)
- RABAC1 (Rab acceptor 1)
- AREG (amphiregulin)
- HOXA10 (homeobox A10)
- SERINC3 (serine incorporator 3)
- EXOSC4 (exosome component 4)
- SELENBP1 (selenium binding protein 1)
- GNG11 (G protein subunit gamma 11)
- GAA (alpha glucosidase)
- LAMA3 (laminin subunit alpha 3)
- ATP9A (ATPase phospholipid transporting 9A)
- ERBB2 (erb-b2 receptor tyrosine kinase 2)
- SGK1 (serum/glucocorticoid regulated kinase 1)
- LPIN2 (lipin 2)
- GRWD1 (glutamate rich WD repeat containing 1)
- PSAP (prosaposin)
- SPATA20 (spermatogenesis associated 20)
- PRSS23 (serine protease 23)
- RBM47 (RNA binding motif protein 47)
- GANAB (glucosidase II alpha subunit)
- CSGALNACT1 (chondroitin sulfate N-acetylgalactosaminyltransferase 1)
- PLPP3 (phospholipid phosphatase 3)
- ENPP2 (ectonucleotide pyrophosphatase/phosphodiesterase 2)
- FOXO4 (forkhead box O4)
- TIMP3 (TIMP metallopeptidase inhibitor 3)
- YPEL5 (yippee like 5)
- MKRN1 (makorin ring finger protein 1)
- JAG1 (jagged canonical Notch ligand 1)
- FZD5 (frizzled class receptor 5)
- LDLRAP1 (low density lipoprotein receptor adaptor protein 1)
- TPBG (trophoblast glycoprotein)
- PBXIP1 (PBX homeobox interacting protein 1)
- TFF1 (trefoil factor 1)
- ITGB5 (integrin subunit beta 5)
- GSN (gelsolin)
- MAFF (MAF bZIP transcription factor F)
- RBPJ (recombination signal binding protein for immunoglobulin kappa J region)
- CXCL12 (C-X-C motif chemokine ligand 12)
- NR1H2 (nuclear receptor subfamily 1 group H member 2)
- CDKN1B (cyclin dependent kinase inhibitor 1B)
- TCFL5 (transcription factor like 5)
- IFI27 (interferon alpha inducible protein 27)
- CREBL2 (cAMP responsive element binding protein like 2)
- LRP10 (LDL receptor related protein 10)
- TM9SF2 (transmembrane 9 superfamily member 2)
- HTATIP2 (HIV-1 Tat interactive protein 2)
- TMEM59 (transmembrane protein 59)
- SLC38A2 (solute carrier family 38 member 2)
- UBA7 (ubiquitin like modifier activating enzyme 7)
- PDLIM5 (PDZ and LIM domain 5)
- HLA-DQA1 (major histocompatibility complex, class II, DQ alpha 1)
- SPINT1 (serine peptidase inhibitor, Kunitz type 1)
- GAS6 (growth arrest specific 6)
- SRSF5 (serine and arginine rich splicing factor 5)
- HNMT (histamine N-methyltransferase)
- PIGT (phosphatidylinositol glycan anchor biosynthesis class T)
- C1orf54 (chromosome 1 open reading frame 54)
- DYNLT3 (dynein light chain Tctex-type 3)
- ECM1 (extracellular matrix protein 1)
- THBS1 (thrombospondin 1)
- BASP1 (brain abundant membrane attached signal protein 1)
- ANK3 (ankyrin 3)
- ACKR3 (atypical chemokine receptor 3)
- LY75 (lymphocyte antigen 75)
- YIPF3 (Yip1 domain family member 3)
- PEG10 (paternally expressed 10)
- P4HTM (prolyl 4-hydroxylase, transmembrane)
- GRN (granulin precursor)
- PLEKHA5 (pleckstrin homology domain containing A5)
- VEGFC (vascular endothelial growth factor C)
- CHAC1 (ChaC glutathione specific gamma-glutamylcyclotransferase 1)
- TIPARP (TCDD inducible poly(ADP-ribose) polymerase)
- PCOLCE (procollagen C-endopeptidase enhancer)
- HES1 (hes family bHLH transcription factor 1)
- PPARG (peroxisome proliferator activated receptor gamma)
- COL4A1 (collagen type IV alpha 1 chain)
- CD59 (CD59 molecule (CD59 blood group))
- PPBP (pro-platelet basic protein)
- GALNT7 (polypeptide N-acetylgalactosaminyltransferase 7)
- VNN1 (vanin 1)
- IGFBP1 (insulin like growth factor binding protein 1)
- MT1F (metallothionein 1F)
- KYNU (kynureninase)
- S100P (S100 calcium binding protein P)
- AGR2 (anterior gradient 2, protein disulphide isomerase family member)
- RCN1 (reticulocalbin 1)
- PDE10A (phosphodiesterase 10A)
- EHD3 (EH domain containing 3)
- DDOST (dolichyl-diphosphooligosaccharide--protein glycosyltransferase non-catalytic subunit)
- FRZB (frizzled related protein)
- HDAC6 (histone deacetylase 6)
- MARCKS (myristoylated alanine rich protein kinase C substrate)
- MARCHF8 (membrane associated ring-CH-type finger 8)
- LGR4 (leucine rich repeat containing G protein-coupled receptor 4)
- RAPGEF2 (Rap guanine nucleotide exchange factor 2)
- SDC4 (syndecan 4)
- BRD8 (bromodomain containing 8)
- TNFRSF21 (TNF receptor superfamily member 21)
- DUSP4 (dual specificity phosphatase 4)
- SFRP1 (secreted frizzled related protein 1)
- BHLHE41 (basic helix-loop-helix family member e41)
- CTH (cystathionine gamma-lyase)
- AMOTL2 (angiomotin like 2)
- CYB561 (cytochrome b561)
- SEMA4C (semaphorin 4C)

Down-regulated or lower (114):
- ZMYM2 (zinc finger MYM-type containing 2)
- SNX10 (sorting nexin 10)
- AGPAT5 (1-acylglycerol-3-phosphate O-acyltransferase 5)
- CDK1 (cyclin dependent kinase 1)
- TMEM97 (transmembrane protein 97)
- RGS1 (regulator of G protein signaling 1)
- GGCT (gamma-glutamylcyclotransferase)
- HSPA14 (heat shock protein family A (Hsp70) member 14)
- FXYD6 (FXYD domain containing ion transport regulator 6)
- LSM4 (LSM4 homolog, U6 small nuclear RNA and mRNA degradation associated)
- EIF5A (eukaryotic translation initiation factor 5A)
- PMP22 (peripheral myelin protein 22)
- PAICS (phosphoribosylaminoimidazole carboxylase and phosphoribosylaminoimidazolesuccinocarboxamide synthase)
- JPT1 (Jupiter microtubule associated homolog 1)
- VGLL4 (vestigial like family member 4)
- DTL (denticleless E3 ubiquitin protein ligase adapter)
- STMN1 (stathmin 1)
- SLN (sarcolipin)
- CX3CR1 (C-X3-C motif chemokine receptor 1)
- TNNC1 (troponin C1, slow skeletal and cardiac type)
- MLLT11 (MLLT11 transcription factor 7 cofactor)
- TPSAB1 (tryptase alpha/beta 1)
- C6orf62 (chromosome 6 open reading frame 62)
- CYCS (cytochrome c, somatic)
- VRK1 (VRK serine/threonine kinase 1)
- SFN (stratifin)
- MCM6 (minichromosome maintenance complex component 6)
- CXCL8 (C-X-C motif chemokine ligand 8)
- RAD51AP1 (RAD51 associated protein 1)
- CXCL14 (C-X-C motif chemokine ligand 14)
- HOPX (HOP homeobox)
- TCF4 (transcription factor 4)
- SFTPB (surfactant protein B)
- CAV2 (caveolin 2)
- PRIM1 (DNA primase subunit 1)
- TPSB2 (tryptase beta 2)
- PGC (progastricsin)
- ODC1 (ornithine decarboxylase 1)
- HBB (hemoglobin subunit beta)
- DBI (diazepam binding inhibitor, acyl-CoA binding protein)
- MCM10 (minichromosome maintenance 10 replication initiation factor)
- H2AX (H2A.X variant histone)
- IFRD2 (interferon related developmental regulator 2)
- BTG3 (BTG anti-proliferation factor 3)
- MRPL57 (mitochondrial ribosomal protein L57)
- DSCC1 (DNA replication and sister chromatid cohesion 1)
- SPRR1B (small proline rich protein 1B)
- EZH2 (enhancer of zeste 2 polycomb repressive complex 2 subunit)
- PFKP (phosphofructokinase, platelet)
- FADS1 (fatty acid desaturase 1)
- PDSS1 (decaprenyl diphosphate synthase subunit 1)
- TUBB2A (tubulin beta 2A class IIa)
- LMO4 (LIM domain only 4)
- CDC6 (cell division cycle 6)
- FOSL1 (FOS like 1, AP-1 transcription factor subunit)
- PCLAF (PCNA clamp associated factor)
- STEAP1 (STEAP family member 1)
- RRAGD (Ras related GTP binding D)
- POLE2 (DNA polymerase epsilon 2, accessory subunit)
- SMAD1 (SMAD family member 1)
- IQGAP1 (IQ motif containing GTPase activating protein 1)
- MELK (maternal embryonic leucine zipper kinase)
- CKS2 (CDC28 protein kinase regulatory subunit 2)
- IDH2 (isocitrate dehydrogenase (NADP(+)) 2)
- BAZ1A (bromodomain adjacent to zinc finger domain 1A)
- CDC25A (cell division cycle 25A)
- TFRC (transferrin receptor)
- GLRX2 (glutaredoxin 2)
- CPA3 (carboxypeptidase A3)
- EPN2 (epsin 2)
- FABP5 (fatty acid binding protein 5)
- HMGB1 (high mobility group box 1)
- PRPF4 (pre-mRNA splicing tri-snRNP complex factor PRPF4)
- GINS1 (GINS complex subunit 1)
- MYBL1 (MYB proto-oncogene like 1)
- GINS2 (GINS complex subunit 2)
- UGCG (UDP-glucose ceramide glucosyltransferase)
- USP13 (ubiquitin specific peptidase 13)
- PSMG1 (proteasome assembly chaperone 1)
- CHI3L2 (chitinase 3 like 2)
- VDAC3 (voltage dependent anion channel 3)
- ATAD2 (ATPase family AAA domain containing 2)
- SNRNP25 (small nuclear ribonucleoprotein U11/U12 subunit 25)
- HPRT1 (hypoxanthine phosphoribosyltransferase 1)
- COX11 (cytochrome c oxidase copper chaperone COX11)
- SPON1 (spondin 1)
- S100A2 (S100 calcium binding protein A2)
- ME2 (malic enzyme 2)
- BPHL (biphenyl hydrolase like)
- CSTA (cystatin A)
- CHORDC1 (cysteine and histidine rich domain containing 1)
- GSTA4 (glutathione S-transferase alpha 4)
- H4C3 (H4 clustered histone 3)
- ACYP1 (acylphosphatase 1)
- RRM2 (ribonucleotide reductase regulatory subunit M2)
- MTERF3 (mitochondrial transcription termination factor 3)
- RFC3 (replication factor C subunit 3)
- LYZ (lysozyme)
- BNIP3 (BCL2 interacting protein 3)
- CYP4B1 (cytochrome P450 family 4 subfamily B member 1)
- SHC1 (SHC adaptor protein 1)
- MICU2 (mitochondrial calcium uptake 2)
- CENPU (centromere protein U)
- PLEKHJ1 (pleckstrin homology domain containing J1)
- GTF3A (general transcription factor IIIA)
- PCNA (proliferating cell nuclear antigen)
- VBP1 (VHL binding protein 1)
- TYMS (thymidylate synthetase)
- GPI (glucose-6-phosphate isomerase)
- EIF4G1 (eukaryotic translation initiation factor 4 gamma 1)
- HCAR3 (hydroxycarboxylic acid receptor 3)
- HSPE1 (heat shock protein family E (Hsp10) member 1)
- PARP2 (poly(ADP-ribose) polymerase 2)
- HSPH1 (heat shock protein family H (Hsp110) member 1)

Gene set: LJP008 PC3 24H-GSK-1059615-1.11
